# CPC004 MCF7 6H-raf1 kinase inhibitor i-10.0

Organism: Homo sapiens
Source: Enrichr library LINCS L1000 Chem Pert
Set type: genes differentially expressed after treatment with a drug or compound
Resource: https://clue.io/

Up-regulated or higher (48):
BMAL1, ULK2, UBQLN2, TBC1D1, HSPG2, KCNK5, L1CAM, ALDH7A1, IMPDH1, DCAF8, CRTC3, WSB2, COMMD8, CREB1, IGF1R, USP6NL, CTBS, RPA1, CDC42EP4, BORCS6, CHP2, NPEPL1, DYNLT1, EHMT1, WNT7A,
ASAH1, AMDHD2, ITGB1BP1, ITCH, CCL5, FSD1, CIB2, FOXM1, KRT31, TM4SF1, CCKBR, ASRGL1, SPDL1, STK38, HERPUD1, REEP4, AQP7, PKLR, KIAA0485, KEL, COL4A3, ABCC5, FERMT2

Down-regulated or lower (30):
AIMP2 APOA1 ASAH1 ASMT BMP15 BMP7 CCT8 CD6 CEP83 DCAF8 DHRS2 DICER1 DR1 DYNLL1 GOLGA1 HBB HOXA6 HPCAL4 HS3ST1 IL12A KNL1 NET1 NPY PTGES RFC5
SFN TBC1D31 ZNF821 ZNF83 ZNF862
